RTP4
Homo sapiens, Harmonizome dataset LINCS L1000 CMAP CRISPR Knockout Consensus Signatures

receptor transporter protein 4 (NCBI Entrez Gene Database, 64108)

Link: https://ncbi.nlm.nih.gov/gene/64108
Set type: gene perturbation
Association: gene-gene associations by differential expression of gene A following perturbation of gene B
Measurement: gene expression by L1000 assay

Increased expression (250):
USP7, ZDHHC6, CXCL14, MAP7, PDLIM3, LTF, TMSB15A, MGP, ACSL5, CD52, LUM, MYH11, MFAP2, DPYSL3, PLN, TXNIP, FABP4, DHCR7, GPC3, SLC26A2, FASN, ASPN, COL10A1, SDC2, SIRT3,
SERPINA3, MTUS1, NNMT, INSIG1, AKR1C3, DACH1, AURKB, CASP2, MSX1, CDC20, MYO5C, SLC39A8, EEF1A2, CASP10, OIP5, EIF5A, ESR1, COMP, IL13RA2, RNASEH2A, PLA2G2A, CFH, BAD, TAGLN, HMGB1,
EIF2S3, PSMC3, RAPSN, ENPP1, SPINK1, IFRD2, SLCO4A1, NPM3, ITPR3, LSM5, SRSF1, CRIP2, DAPK1, MYH10, TACC3, SELENOP, FKBP5, STEAP1, GSAP, AEBP1, HP, MFAP5, SDC1, IPO9, ADH1B,
ITGA6, NSL1, NUCKS1, ALOX5, ACTB, DLGAP5, ALDH1A1, KIF20A, PRDX2, ERG, RPA3, MANSC1, MRTFB, TMC5, FAM120A, ZBTB18, SPIN1, EMP2, DUT, ALB, EIF2AK2, GALNT6, GSTO1, ITGBL1, RCN2,
UBE2S, DCXR, ECI2, HMGN5, ELOVL6, GPSM2, GINS2, CRISP3, FRZB, F5, PSRC1, NARF, TMEM204, LYZ, APOB, TMT1A, MERTK, TK1, POLE2, LOX, MRPL20, NUTF2, SLIT2, CPA3, EFNB2,
MECOM, ASF1B, RMI1, ZBED5, ANP32A, MDK, CHPT1, PCYOX1, RARRES2, LMO3, REEP1, AGPAT5, HELLS, APOC3, SSBP2, LCP1, SELENOW, SCD, TECR, PLK1, CDCA3, NDUFB6, CYB5R2, SERPING1, DEPDC1,
GSTT1, AK1, RUVBL1, FOXM1, ID1, LGALS4, SORBS1, SPC25, NQO2, CADPS2, C1R, TUBG1, GPR88, UNG, RAB14, DCN, GANAB, MOXD1, NSD2, PTP4A3, PCLO, LDLRAD4, TNFAIP6, CALR, IFITM3,
KDELR1, MED28, HNRNPL, ETS2, BEX3, TMEM259, VSIG4, ANKS1B, TRAPPC3, ANGEL2, THOC6, THYN1, CACNA2D2, DDHD2, IMPA2, CPB2, H1-10, TPD52, UBE2M, ARPP19, VPS72, FBXO3, HOXC6, KLF5, SCGB1A1,
FADS1, SNRNP40, MAP3K5, GRK2, TSPAN13, FBLN5, RNASE1, CCNA2, CDCA4, LMNB1, CNN3, APIP, NAT1, CRYM, TRAF5, HPF1, CA3, IFITM2, STAP2, GIMAP6, CCNB2, MMP11, ATP1A2, PLPP2, RPS4Y1,
MAEA, MICAL2, DUSP1, SLC44A4, SERPIND1, ERG28, TFR2, PSMD13, EXPH5, F3, C4BPB, TRIM14, VBP1, MOCOS, TCF12, KRCC1, PRKACB, KRT20, BGN, EIF4EBP1, CHI3L1, KLHL23, LAPTM5, CD320, CD36

Decreased expression (249):
SERPINB2, PTGER4, SYNGR3, TFPI2, ATF3, S100A9, GPRC5A, S100A7, KCNJ16, IFI27, S100A8, FOSL2, CXCL8, BASP1, DEFB1, CX3CR1, RND3, GADD45A, KLF4, CXCL10, SPATS2L, STC2, COG7, TACSTD2, TNFSF10,
IFIT1, AMOTL2, CCL5, HSPA6, IER5, ZBED2, CRYAB, IL1RN, PFKP, BIRC3, ADAMTS1, FOSB, S100A10, KYNU, HTRA1, AHR, GPR137B, CDKN1A, KRT6A, CXCL13, FXYD3, KRT7, GZMA, KRT15, ANXA1,
SGK1, NEFH, SLC2A3, CSTA, MT2A, LBH, PTHLH, CDH6, RBM47, DDIT3, CTSD, AOC1, FOXD1, LIMA1, MAMLD1, HMOX1, NKG7, CCNB1IP1, MYOF, FXYD2, NRCAM, PGAM1, ZYX, SPINK2, PEG10,
ZEB2, ATG3, P3H2, TNFSF9, TRIM29, MAL, GATA6, GALC, GJA1, BCL3, JAG1, CCL4, MT1H, SFRP1, CCN3, GABARAPL1, PLK2, MT1X, ASS1, DHRS9, MICAL1, GZMK, MT1F, EHD3, OLFML2A,
DUSP5, SERPINB4, CST7, RNF167, HSPA12A, LGALS3, LCN2, KRT81, H2BC5, IRF8, TUBB2A, CCR7, IFI44L, FLT3, XIC, LAT2, ALDH3B1, RAB6B, NEU1, PSAP, IFIT2, NDRG1, GLDC, KRT14, DOCK10,
IL2RB, SAMD4A, POLG2, TGFA, CALB1, GM2A, VAMP8, TRIB2, ADAMTS5, PLEKHB2, PLXNA1, IRF1, SLC4A1, COTL1, UCHL1, PTEN, GZMH, RAB9A, VAMP1, SCPEP1, ELF4, ID4, ISG15, RND1, LAMB1,
TNFRSF10B, DNAJC6, PROM1, TRIP6, SLC16A4, TENT5A, CYP24A1, PPIF, ALOX5AP, CAPG, STAT1, PRKCQ, CYP1A1, PAPSS2, PEG3, TKTL1, BAMBI, TARBP1, CTNND1, ZMAT3, RAB33A, MID1, FEZ1, AKT3, DNAJB2,
CCNG2, GALNT14, AKR7A2, TNFAIP3, GEM, RELB, CCDC88A, PARM1, BEX1, PHLDA2, KLRK1, SPATA20, XCL1, NOTCH2NLA, CCT2, PRF1, CD86, LYST, VCL, IFIT3, SAT1, SERPINB3, JAK2, CTSC, CMAHP,
GZMB, PPA1, ATXN1, TAOK3, SGPL1, MT1G, HDAC9, PTPN7, CHMP4A, BAZ1A, VEGFA, GNE, MAFF, RHOF, PNMA2, SNX10, PRSS23, LGALS2, DAAM1, GRB7, ZNHIT6, TUFT1, KLK6, KLK11, NR3C1,
PTK2B, SLC18A1, S100A11, ASPA, PADI2, PGAP3, SATB2, NEFM, INAVA, KLK7, GOLT1B, AREG, TNFRSF9, GUCY2C, ANK2, IFNG, GTPBP4, IL6, SLC6A14, TGM2, MRPL33, RIPK2, MGLL, BIK
